# CPC005 A549 6H-sb 206553 hydrochloride-10.0

Organism: Homo sapiens
Source: Enrichr library LINCS L1000 Chem Pert
Set type: genes differentially expressed after treatment with a drug or compound
Resource: https://clue.io/

Up-regulated or higher (42):
AMPD2 AGRN COCH RARB NPBWR2 EPS15 ST3GAL6 WDR26 OR2W1 BIRC3 GAPDH PMP22 CIB2 DENND2D CDC42 PMPCA LAX1 NPM1 NR2F6 ITFG2 AMPD1 IFNA2 BTF3P11 ASAH1 CCKBR
EIF4ENIF1 MRPL24 CDH17 CUL5 ITGB3 PPP6R1 EHD2 ALDH6A1 PNLIPRP2 CLDN3 MTERF3 HSPA13 NPAS1 CIZ1 GNAI3 NPRL3 EPS8

Down-regulated or lower (24):
ZNF821, CRTAP, UFM1, TCF12, XBP1, TIMELESS, CCDC85B, CALU, DNAJB12, TIPARP, CA3, CYP2C9, NALF2, ZNF83, FAT1, EFCAB11, ADAMTS7, EPAS1, SERPINA6, TSPAN3, CAPG, MAMLD1, SINHCAF, ENDOU
